Organism: Homo sapiens
Source: Enrichr library LINCS L1000 Chem Pert
Set type: genes differentially expressed after treatment with a drug or compound
Resource: https://clue.io/

Up-regulated or higher (48):
- CBLB (Cbl proto-oncogene B)
- SH3BP5 (SH3 domain binding protein 5)
- PROS1 (protein S)
- ILK (integrin linked kinase)
- HNRNPH2 (heterogeneous nuclear ribonucleoprotein H2)
- CD7 (CD7 molecule)
- CNNM3 (cyclin and CBS domain divalent metal cation transport mediator 3)
- RPL18 (ribosomal protein L18)
- FOXG1 (forkhead box G1)
- AP1M2 (adaptor related protein complex 1 subunit mu 2)
- XPNPEP2 (X-prolyl aminopeptidase 2)
- KDELR2 (KDEL endoplasmic reticulum protein retention receptor 2)
- HADHB (hydroxyacyl-CoA dehydrogenase trifunctional multienzyme complex subunit beta)
- TANC2 (tetratricopeptide repeat, ankyrin repeat and coiled-coil containing 2)
- SPATA6 (spermatogenesis associated 6)
- SNCA (synuclein alpha)
- RHOV (ras homolog family member V)
- COMT (catechol-O-methyltransferase)
- DENR (density regulated re-initiation and release factor)
- TCF21 (transcription factor 21)
- SOX11 (SRY-box transcription factor 11)
- GNRHR (gonadotropin releasing hormone receptor)
- CST6 (cystatin E/M)
- KRT10 (keratin 10)
- DKFZP434A062 (uncharacterized LOC26102)
- AKAP6 (A-kinase anchoring protein 6)
- MACROH2A2 (macroH2A.2 histone)
- CLDN7 (claudin 7)
- C2CD5 (C2 calcium dependent domain containing 5)
- ZNF862 (zinc finger protein 862)
- DHX9 (DExH-box helicase 9)
- CIB2 (calcium and integrin binding family member 2)
- MISP (mitotic spindle positioning)
- TMEM94 (transmembrane protein 94)
- RMC1 (regulator of MON1-CCZ1)
- ARL4C (ARF like GTPase 4C)
- STAMBP (STAM binding protein)
- B4GALT7 (beta-1,4-galactosyltransferase 7)
- PKLR (pyruvate kinase L/R)
- HDC (histidine decarboxylase)
- AFF1 (ALF transcription elongation factor 1)
- CASP6 (caspase 6)
- BRCA2 (BRCA2 DNA repair associated)
- SIKE1 (suppressor of IKBKE 1)
- PLXNA1 (plexin A1)
- DDX60 (DExD/H-box helicase 60)
- WIPI1 (WD repeat domain, phosphoinositide interacting 1)
- BTF3P11 (basic transcription factor 3 pseudogene 11)

Down-regulated or lower (36):
COPS7B, PCNA, HLA-DRA, NRIP3, ISL1, NUDT7, TBX10, PLEKHH3, AKAP13, DDR2, CLU, COL4A3, G6PC2, HAVCR1, PRY, DTNA, KBTBD11, APMAP, CNOT4, CXCR5, COPS8, CDC14B, CUL9, HMOX1, KAT7,
NPM1, EXOSC4, IL6ST, MEAK7, ADCK2, CDC16, RENBP, TMEM230, ENPP1, ZKSCAN5, GM2A

Gene set: CPC007 A549 24H-mls-0226420-10.0
